Gpbar1 Agonism Broad Blocking GSE57494 1
Homo sapiens, Enrichr library RNAseq Automatic GEO Signatures Human

Study: GSE57494
Set type: genes differentially expressed between conditions of a GEO RNA-seq study

Up-regulated or higher (250):
NATD1, CCSAP, MAP3K2, MAN1A2, LPCAT2, TASL, PDK4, RERE, SIPA1L2, TMEM59, NLK, SLC8A1, GMFG, INTS8, LRRK2, OTULINL, LMO4, GIMAP7, MARCHF1, IRF2BP2, LPIN2, GASK1B, HACD2, EXTL3, NCOA2,
TMT1A, GAS7, FAM174A, PTPN22, ZBTB4, FUCA1, ZNF652, RTL5, COTL1, CRTAP, PRKACA, PCTP, VGLL4, CDIPT, TXNDC12, ZNF780A, NCAPD2, GPR155, GALC, CCR2, NCF4, MAN2A1, HTR7P1, ADD3, GPR162,
WIPI1, RNF114, DIPK2A, ARHGAP9, HLA-DMA, USP22, SNTB2, WAS, NFXL1, KIAA0513, PDPK1, SNX29, HDAC4, SPTSSA, TMEM170B, HHEX, ATP10D, SLC35A1, HLA-DMB, PLCXD2, CERK, LMTK2, PPM1L, CTDNEP1, ABHD2,
STK38L, TNFSF13B, C11orf21, SLC16A5, JAML, MAP3K3, WIPF1, NLRC4, HNRNPLL, FAM120A, PDK3, HPS3, SDS, SNX30, SLC37A2, EID2, ARID1A, RNF44, RNF217, GNAQ, PBX3, NKIRAS1, GPR65, SMCHD1, ADAM28,
MYCBP, HDAC5, APOL4, ADAM15, MAF, PLCL2, KCTD5, TAGAP, CPNE3, RREB1, MYCL, FYB1, TSHZ3, GRAMD4, SARAF, BCKDK, PECAM1, MBTD1, RIC1, CLEC2B, SMIM14, FGL2, PEAK3, OSBPL11, SLC45A4,
FAM8A1, STYX, NSD1, INSR, ZNF106, IGF2BP2, SPOPL, MBP, MEGF9, MPC1, KCNQ1, LYZ, FRAT2, APBB1IP, RP11-497H16.7, SAP30L, CD36, RPL7AP64, ITM2B, B3GALNT1, ANKRD44, IQGAP2, ARHGAP17, GPR146, FRAT1,
VPS13D, PPM1B, MPZL2, VPS54, GLUD1, TATDN2, GDE1, TSEN34, HSD17B11, GALNT1, BBS12, PHTF2, POLB, INPP4A, RAB4A, EIF4E3, CLEC7A, TSHZ1, PLXDC2, RCBTB2, STAT1, GZF1, RGS19, CLEC4A, SGO2,
ZDHHC7, FGD4, PRUNE2, C1orf162, NAIP, MAN2A2, PRR11, APH1B, FLI1, AC013264.1, GCNT1, MFNG, DOK2, ARL4C, SECTM1, CDK19, LBR, LIMD2, NPC2, LPAR6, MBNL1, ZNF689, MTM1, RAB34, DOCK8,
SCAF11, ZFP36L2, HNRNPUL1, SORL1, ZNF467, GAPVD1, DPY19L1, SNX2, UTRN, SLC49A4, AKT1, RFK, CALHM2, ARHGAP27, CD37, TBL1X, SLC23A2, WDR91, CERKL, TGFBI, CCDC28A, ATRN, MS4A6A, FOXN3, NACC2,
MSRB2, PRPS2, ZBED1, ANKRD42, TGFBR2, SAMD4A, RPS6KA5, ALKBH5, EVI2B, TPMT, GPR160, OLFM1, MSL3, EEIG2, LRP1, CHPT1, DCAF12, FAM117B, AP1AR, MBNL2, ITGA4, AAMP, HEXB, ANKRD13D, FES

Down-regulated or lower (250):
AP1S3, TRAF1, AGPAT4, BCL2, ZBTB10, PTGIR, ADORA2A, KCNN4, RP11-705C15.2, ABCA10, GRB10, IGSF3, B4GALT1, GRAMD1A, PPP3CC, MFHAS1, SPAG1, IL2RA, STAT5A, PDSS1, DNAJC6, ITGB8, ETV3L, CCL23, TNFSF15,
SYNPO2, HMGB1P17, AMPD3, SERPINB7, WNT5B, CAMK1G, TIAM2, HMGN2P46, LTA, RFFL, UXS1, SIAH2, FZD6, LSMEM1, TUBB6, ELOVL7, OSGIN2, IL15RA, VEGFC, DACT3, TNFRSF4, NFE2L1, MSC, NR5A2, IFFO2,
CYP21A2, CD40, RP11-640M9.4, TIMMDC1, GCNT4, BAALC, PIM3, SEC61B, PELO, B3GNT7, CSF1, RHCG, ST3GAL4, RNF115, NOCT, TRIP10, CDKN2A, IFT56, SRGAP1, SINHCAF, NIBAN1, RDX, HCK, TNIP2, ASAP2,
CD44, ZC3H12A, CCR7, TBC1D9, CD200, ECPAS, CSRP2, GSDME, GRAMD2B, RAB3IP, RP11-75L1.2, ITGA1, APLF, C22orf42, IL12B, CLIC2, SREBF2, CSF2, GPR31, GPAT4, AC025335.1, KCNK5, TNFSF9, RETREG1, N4BP3,
CXCL1, SLC2A6, HS3ST3B1, FXYD6, CD83, CCL15-CCL14, NIPA1, HRH1, MT1E, ECE1, HLA-L, ARHGAP24, ABI1, TNIP3, MYO1B, CLCF1, HPN, GCKR, WNT5A, CFLAR, C3orf52, USP53, DTX4, EHD1, SH2D3A,
PLA1A, INHBA, TDRD7, PLAT, LSS, TRIM16, FMNL3, IL27, CSTB, IL7R, IL6, ABCA9, NBN, DUSP5, MMP14, STK26, FSD1L, MACC1, CCL3, PFN1P2, ADTRP, POPDC2, RFTN1, TUBB2A, ETS2,
NEURL3, UPB1, TRAF3IP2, AEN, CCL15, ANKRD66, PLK3, ANXA7, MSANTD3-TMEFF1, CELF1, TNIP1, RHOF, EBF1, FEZ1, ABTB2, CCL1, IL23A, ACO1, CLEC2D, SLC1A2, GADD45A, ARHGEF2, RP11-626A5.2, BATF, MAP3K4,
DOT1L, AK4, CCDC88A, SLC41A1, ABCB5, CSF3, RAB12, SLC7A5, ZNF385C, COBLL1, PLS3, RAB29, BHLHE40, EBI3, CLINT1, PBX4, TLCD3A, PERP, BAIAP2L1, CH17-78J1.1, RASGRP1, ORAI1, GEMIN8, HPD, FNIP2,
CHEK1, INSIG2, SERPINA1, ST3GAL1, AC112198.1, EDARADD, PSMA6, UGCG, ETV3, TXN, PDGFA, MAS1, LRP12, BCL2L14, LIF, SDC4, CDKN2B, IL12A, GPR137B, PTGER4, ANKRD33B, BCL2A1, ALG2, TRPA1, SGPP2,
RP11-528A10.1, TFPI2, ICOS, TTC39A, TNFRSF18, IL10, RRAGC, SCN1B, MSANTD3, NBPF8, C1QTNF1, MTHFS, CRIM1, RCN1, ZNF622, CD80, PKIG, MT2A, P2RX4, AICDA, ID2, GPR132, C1orf122, SLC11A2, CCL5
